# interleukin-4_human_PBMC_GSE59184_ligand:146

Organism: Homo sapiens
Source: Enrichr library Ligand Perturbations from GEO
Set type: genes differentially expressed after treatment with a ligand
Resource: http://www.ncbi.nlm.nih.gov/geo/

Up-regulated or higher (315):
IL2RG, CSTB, HSPB1, HLA-DQB1, CXXC5, MS4A6A, IDI1, ERI1, PPT1, MFSD12, CD274, SLC39A10, CEBPA, HLA-DPA1, AVPI1, COTL1, SEPTIN9, B3GNT5, BLOC1S2, HLA-DQA1, RGS10, ID2, NRROS, LOC100507286, ATP5MC3,
POLR2E, ADK, PDIA6, MRPL32, MGAT5, ARL8B, MAF, HCP5, CDKN1A, HLA-DRB1, ASGR2, PLA2G7, CTSC, JAML, SH3BGRL3, CSF1R, IQSEC1, DCANP1, CARD9, CYP1B1, LYZ, CD83, RGL1, RPS6KA1, TMEM123,
TMED5, SLC7A11, METRNL, SEC11A, UCP2, FCGR2B, MACROH2A1, NFIL3, KCTD6, KCNK6, DOK2, IL10RA, GSN, LASP1, DBI, FCER1A, HLA-DRB3, NFXL1, STARD7, GPAT3, FABP4, HMOX1, FADS1, GPR35, EMB,
MAT2A, DECR1, HLA-DMB, EGR2, CYTOR, SLC2A14, CKLF, ARL6IP1, TALDO1, AMPD2, NIBAN1, SELENOK, PDGFC, NCR3LG1, FABP5, NBPF11, HOMER2, FOSL2, RFTN1, HLX, RBPJ, GABARAPL3, SLC27A3, IGSF6, PSMD14,
SYNGR2, ATP1B1, SRXN1, BLVRB, CCL24, TDP2, SLC3A2, PTPRE, CITED2, RAB8A, BID, CCL26, TGM2, IFI16, TMSB10, CD1E, ABL2, POTEKP, VDR, IL3RA, GSTP1, RAB10, SLC2A3, CTSB, DUSP2,
ACADVL, HMGCR, RAB5IF, HSPA1B, QPCT, BZW2, CD180, IGFLR1, TKT, CD36, FGL2, MGST1, LOC100510495, CXCR2, HADHA, BLOC1S6, LIPA, ATP6V1B2, DEK, XKR8, MIR21, GPX4, KIAA0930, DNMT1, HSP90AA1,
JAG1, SORT1, SLA, DENND4B, SLC26A11, UQCRC1, TXNRD1, CCDC47, HLA-DRB5, TGFBI, TMEM126A, DPYSL2, CLIC2, CISH, CD86, NINJ1, MAOA, HSP90AB1, FBXL5, NCF2, TXN, CREBL2, ATXN1, NAB2, CD74,
CD1B, DDX47, G6PD, SERINC5, UPP1, IL1R2, CLEC4A, ANXA11, ARHGDIB, RNASE6, HADHB, HSPH1, F13A1, G0S2, SNX8, LSP1, RNF19B, UGP2, LOC100133583, C1orf162, NMD3, APOC1, ANPEP, PTAFR, CD52,
KMO, PICALM, ADCY7, IL1RN, CALM2, MGLL, PIM3, ARRDC4, HLA-DRB6, IL27RA, HLA-DRA, CD1C, ITGAL, NPIPB5, LOC100510692, CTSZ, REEP5, GLIPR2, HLA-DRB4, ANXA1, HSD11B1, HSPA1A, HLA-DMA, CFP, IFNGR2,
IER5, TXNIP, GPR183, ECH1, FDFT1, WNT5A, MANF, SERTAD1, SND1, RPN2, BCAR3, CCL22, CYP51A1, MREG, TUBB6, CRIM1, ARHGAP31, AHR, SASH3, ARL4C, CTNNAL1, HERPUD1, TNFSF13B, FKBP1A, EVL,
SAMHD1, TUBA1A, TMEM71, PPP1CA, MAP3K4, MRC1, AQP9, SNAI3, ADO, CTSH, DKFZP586I1420, EDEM1, ITGB2, ZC3H12A, ARHGAP10, MNDA, PTDSS1, CDC37, PLEK, ASAP1, HK1, SRI, DGAT2, RNASE1, ALDH2,
CLEC7A, SPINT2, HSPE1, GSR, RAB7B, RCC2, AP1B1, KDM7A, TBXAS1, FOXQ1, RPS4Y1, BANF1, ENPP2, STEAP4, FLVCR2, BLVRA, IFNAR2, MAFF, PFDN5, CSF2RA, FGR, RIPK2, HSPA5, HSPA8, OPN3,
MSMO1, CHCHD7, CREG1, CD9, TUBA1B, ACTN4, ST13, GLA, PRAG1, CLEC10A, ITGAM, MS4A4A, CAT, PIP4K2A, TMSB4X

Down-regulated or lower (285):
PIK3AP1, NPC2, MAFB, SERPINB2, GASK1B, MN1, GBP1, FCER1G, HMGB1, THBS1, NPTN, TNFAIP6, MARCKSL1, CLEC5A, AIF1, RAB13, TLR8, ST3GAL1, EVI2A, HTRA1, JARID2, HIF1A, PEA15, CXCL1, RAB6A,
RNF135, LYSMD2, EVI2B, LTA4H, NAP1L1, DYNLT1, RGS2, TMEM120A, GAS7, COXFA4L3, SLC39A8, SAMSN1, TIPARP, PNP, RPL23A, STAT1, RNF149, ADIPOR1, SLC38A2, RPS3A, STK24, RTN1, TPST1, LHFPL2, GBGT1,
DCPH1, KYNU, PFKFB3, LINC01094, ANXA5, TNFSF8, VRK2, SH3BP5, MPEG1, CXCL3, PILRA, RPL26, RPL34, S100A6, RPS6, ANXA2P2, DAPK1, SGK3, IFNGR1, RNASEK, FOS, ACVR1, DYNLT3, CCR1, GSTO1,
CARD16, CPNE2, SLC7A7, FTH1, GAPDH, WWP1, VNN2, RPS18, RESF1, C1orf122, TRPS1, RIN2, IL13RA1, DDIT4, S100A9, CXCL16, PCTP, ADAP2, RPL21, PCBP1, CXCL2, IRAK2, RPL29, IRF1, MMP19,
SPECC1L, CD163, LYN, RHOG, C3AR1, CTSL, LILRB2, OLR1, IER3, GPR160, DUSP10, HS3ST1, APBB3, KCTD12, MAP3K7CL, NAMPT, MXD1, OXSR1, CD14, NFKBIZ, DMXL2, RPL8, FCAR, LOC285628, FN1,
C3, IRF2, PSME2, ADAM10, RASA4, ADAMDEC1, KCNJ15, NCF1, HIGD2A, CAB39, CCL4, CXCR4, INSIG1, RPL13A, WIPF1, PPBP, MTSS1, RHOU, RGS1, MYD88, HPSE, RGS19, PAPSS1, GBP2, FYB1,
GPN3, GABARAPL2, CYB561A3, CXCL5, CXCL10, RPS4X, NCOA4, NCF1C, CCL3, IRF2BPL, GDI1, MAP3K8, ATOSB, CASP4, DUSP6, RELL1, BTG1, LPCAT1, GCH1, PTGS2, SORL1, CXCL8, TLR2, CHST2, SMS,
GNA15, NMI, CASP1, CHSY1, CTSS, MCUB, TLR1, S100A8, PLAUR, LAPTM5, CYTIP, CRLF3, WTAP, MX2, ALCAM, ARMCX6, IFFO1, CLEC4E, CCL7, RUNX3, TNFRSF1B, VMO1, SGK1, RAB31, CXCL6,
AP1S2, C5AR1, CD48, H3-3B, GAPT, ITM2B, ADA, TMEM170B, IRF2BP2, TMEM51, S100A12, RAP1B, TSG101, YWHAZ, OLIG1, OGFRL1, PID1, CKAP4, PTGFRN, ARRDC3, DENND5A, MS4A7, CAST, RPL30, MYOF,
CYBB, FCGR3B, RALA, PSME1, WBP1L, SLC16A6, MORC3, SHTN1, IL1B, SWAP70, PKM, MMP9, TYROBP, MB21D2, MEF2C, S100A10, GPR84, ENG, RPL32, TCIRG1, CCL2, SLAMF7, CYFIP1, BCL2A1, EMP1,
LACC1, RPS13, GLUL, ATP2B1-AS1, DOCK10, FAM107B, ETHE1, SOD2, H3P6, GPR68, OSBPL8, DOK3, RPL12, PSAP, LGMN, CD58, TRIM22, STK38L, GBP5, TNS1, SLC43A3, ATP6V1F, RPL19, AZIN1, LMO2,
FUCA1, FLOT1, PNMA1, APOBEC3A, LEPROT, DGKD, MYO1F, ACSL1, NAGK, SERINC1

Study: GSE59184
